Organism: Homo sapiens
Source: Enrichr library Disease Perturbations from GEO
Set type: genes differentially expressed in disease samples or models against controls
Resource: http://www.ncbi.nlm.nih.gov/geo/

Up-regulated or higher (257):
ASAH1, PTMA, NSMAF, RPL34, C1QBP, VAMP8, MX1, LOC100133583, GTF2IP1, ANP32B, TUBB2B, PTPN12, FN1, PPM1H, RPL38, RPL6, CCND2, RPL14, CYAT1, IFITM1, IFI30, ENC1, RPL19, UNG, TEAD4,
UQCRH, LMNB1, TUBA1B, RPS24, GIP, TXN, HLA-A, RPL18, CBX3, HLA-DRA, PSMB4, TYROBP, CTSH, RPS17, B2M, TOMM20, RPL10, GPNMB, CACNA2D2, PIM1, YWHAH, RPS15A, TCEA1, RPL22, MTHFD2,
ANXA2P3, RPL10A, RPL36A, HSP90AB1, FTL, RPL31, IFI16, RPL27, H2BC12, DPYSL2, PRDX1, HSPE1, MLEC, RACK1, NUCLEOLIN, NDUFAB1, CD9, CD52, YWHAB, RPLP2, RPS9, RBM3, NONO, PGK1, MCM6,
SDCBP, PPIA, RPLP0, RPL12, EEF2, COL4A1, EMG1, RPL13A, RPS2, COL3A1, CRIP1, EEF1B2, MSN, PIM2, LAPTM5, EIF3B, RPS10, GRN, CCT3, MICB, LOC100290036, RPLP1, S100A13, RPS14, RPS8,
PFN1, LYZ, RPL8, H2BC13, IFITM3, RPS18, RPS4X, SNRPF, HNRNPA1, DDOST, ISG15, CDC42EP4, PSAP, LASP1, ADIPOR2, LOC642817, UBD, RPS3, GPX1, DSP, CENPA, NME1-NME2, RPS21, CD74, JCHAIN,
RPL17, ADAR, STRAP, APEX1, FBP1, PTBP1, TRAC, TPT1, RPS27A, ERP29, RPS13, SMAGP, CLIC1, RPL5, RAC1, RPS19, SET, SNRPG, LIPA, FKBP4, RPL27A, TUBA1A, TXNRD1, HSPB1, RPL30,
ATP5MC3, EIF3K, UBE2C, SNORA21, RPL37, MDK, ALPL, IFI27, PPIB, PROM1, CD53, TUBB, EIF3D, LOC100510519, IER2, BGN, SLC25A6, PARP1, RPL23, IGHG4, NME2, RPL11, P4HB, LDHB, RPS12,
RPS16, GSTP1, UPP1, RPL29, TMSB4X, LAMC1, CCT8, RPS28, EIF4EBP2, SOX4, ACTG1, TIMP1, SLC25A3, RPS7, TFAP2C, HLA-DPA1, RPSA2, MSH2, MIF, RPS23, CNPY2, POU5F1P3, LAPTM4B, RPL23A, ZNF146,
RPL18AP3, JUP, ARPC1B, LCP1, RPS6, ACTB, IGKC, APOC1, XBP1, ETHE1, ENO1, SLC2A3, CXCR4, HLA-C, GUSBP11, CXCL9, TPI1, RPL9, PHB2, ZNF217, HLA-F, COL4A2, SAT1, IGHA1, STOM,
GGCT, RPL28, IGHM, CDK2AP1, RPL7, MCL1, GAPDH, GABARAPL1, TSPY3, APOE, RPS5, RPL21, HSPD1, HLA-DPB1, PGD, SNRPB, EIF4A1, FBL, SOD1, RNPEP, RPL4, HMGA1, NDUFA1, EEF1G, PDPN,
ETV5, PLOD1, RPS15, SERPING1, CTSC, RPL35, TCL1A

Down-regulated or lower (343):
ABHD2 ACOT13 ACR ACRV1 ACTA2 ACTL6A AIMP2 AKAP3 AKAP4 ALDH1A1 ALDH1A2 ALG8 ANKRD7 AP3S1 APOA1 AQP5 ARF1 ARF4 ARL2BP ARL4A ARPC2 ART3 ATG9A ATP2A2 ATP6V1F
ATP9A ATXN2L AURKC BAG1 BAG6 BAZ2B BNIP3L BSCL2 BUD31 CADM1 CALM2 CANX CAPNS1 CCIN CCNA1 CCT6B CCT7 CD99 CDKN3 CDR2 CEP43 CETN3 CITED1 CKB CKS2
CLDND1 CLEC3B CLU COIL COPE COPS3 COPS5 COX7A2 COX7C CPE CPT1B CRAT CREM CRISP2 CRY1 CRYBG3 CSNK2A2 CSNK2B CUL1 CYB5R1 CYB5R3 DAD1 DAZL DBF4 DBI
DDX39A DECR1 DENND2B DESI2 DGCR6 DHX30 DLK1 DNAJA1 DNAJB1 DNALI1 DR1 DRG1 DXO DYNLL1 DYNLT1 DYRK3 EEF1A1 EIF2B2 EIF4A2 EIF4G2 ELF2 ELOB ELOC ELOVL5 EPB41L3
EPPIN EPS15 FAM153A FBXO7 FKBP6 FNDC3A G3BP2 GABARAP GABARAPL2 GAGE12C GAGE13 GAGE8 GAPDHS GET1 GGTLC1 GGTLC2 GK2 GLT8D1 GMPS GNAS GPX4 GSTA1 GSTM3 GTF2A2 GYG1
H2AC18 H2AC7 H4C3 HAGH HAX1 HBA1 HBB HDLBP HINT1 HMGB2 HMGCS2 HPCAL1 HPRT1 HSBP1 HSP90AA1 HSPA1L HSPA2 HSPA4L IFT88 INHBB INPP1 INSL3 IZUMO4 JUND KARS1
KDM1A KDM3A KDM5B KHDRBS3 KIF2A KIF5C KIFAP3 KPNA2 KRT10 KTN1 LAMP1 LANCL1 LAPTM4A LDHC LGALS1 LOC81691 LSM3 MAP1LC3B MAPRE3 MEA1 MLF1 MPC2 MROH7 MTMR6 MYH11
MYL12B MYL6B NBPF9 NDUFAF3 NDUFC1 NDUFS7 NEK4 NELFE NPTN NRDC NUCB2 NUP155 NUP188 ODC1 ODF1 ODF2 OPTN PABPC1 PALLD PARK7 PCBP2 PCYT2 PDE1A PDHA2 PDXK
PEA15 PEG10 PEG3 PENK PFDN5 PFKP PIAS2 PIBF1 PINK1 PITRM1 PJA2 PLAAT3 PLK2 PLP1 PMS1 POLR2I PPM1G PPP1R7 PPP3CC PPP6C PRM1 PRM2 PRPS2 PSMA6 PSMC1
PSMC5 PSMD2 PSMD6 PSMG1 PTGDS PTPA PTTG1 PTTG1IP RAB11FIP5 RAB1A RAE1 RAN RBP1 REEP1 RFPL3S RNASE1 RNF19B RNF6 RPL37A RPS29 RRAGA RTN4 RUVBL2 RYBP SCCPDH
SCRG1 SEPTIN10 SEPTIN9 SERPINA5 SERPINB6 SERPINE2 SERPINF1 SETD3 SF3B2 SH3GL3 SHOC2 SKP1 SLC25A46 SLC2A5 SLC30A1 SLC7A5 SMARCA1 SMARCA2 SMCP SOCS7 SOX5 SOX9 SPA17 SPAG5 SPAG6
SPARC SPARCL1 SPATA31C1 SPINK2 SPINT2 SRP9 SSX4 STAR STAT4 SUGP2 SYCP1 SYNGR4 SYPL1 TADA3 TAF10 TAF9 TBL2 TBP TBPL1 TCFL5 TDRD7 TEKT2 TEX30 TIPARP TKTL1
TLE4 TMEM59 TNP1 TOMM34 TPGS2 TPR TRAPPC8 TRIM13 TRIM37 TRIP12 TSC22D1 TSPYL5 TSSK2 TTK TUBA3C TUBA3D TUBB4B TUBG1 UAP1 UBA2 UBB UBC UBE2D2 UBE2M UBE2S
UPF3A UQCRQ USP1 USP32P1 UTRN VAPA VCL VDAC2 VDAC3 VIM VPS26A YBX1 YBX3 YPEL1 YWHAQ ZCCHC14 ZMYND10 ZPBP

Gene set: testis seminoma DOID-5842 human GSE8607 sample 622
Study: GSE8607
